Organism: Mus musculus
Source: Enrichr library HDSigDB Mouse 2021
Set type: gene signatures collected for Huntington's disease research
Resource: https://www.hdinhd.org/

Genes (948):
Abhd2, Abi2, Abi3bp, Ablim2, Abr, Acap2, Acap3, Ackr3, Acsl3, Actn4, Actr1b, Acvr1b, Acvr1c, Acyp1, Adam19, Adamts1, Adarb1, Adarb2, Adcy1, Adora1, Adra1b, Agap2, Aifm3, Ak5, Akap5,
Akap6, Akt2, Aldh1l1, Alox12b, Ank2, Ankrd33b, Ankrd34a, Ankrd63, Anks1b, Ano3, Apbb1, Arap2, Arc, Arf3, Arfgef3, Arhgap10, Arhgap26, Arhgap32, Arhgap33, Arhgap42, Arhgef15, Arhgef25, Arhgef3, Arhgef9, Arl4d,
Arl5b, Armc2, Arnt2, Arpc3, Arpc4, Arpin, Arpp19, Arpp21, Asap1, Asb11, Ascc1, Asph, Atad2, Atf6, Atp1a1, Atp2a2, Atp2b1, Atp2b2, Atp6v1d, Atxn1, Atxn7l3b, Auts2, Axin2, Azin1, Baalc,
Bace2, Bag1, Bex1, Bhlhe40, Bhlhe41, Bloc1s1, Bnip3, Bok, Brinp1, Brk1, Btaf1, Btbd3, Btf3l4, C1ql3, Cables1, Cabp1, Cabyr, Cacna2d3, Cacnb1, Cacnb3, Cacnb4, Cacng3, Cadps2, Calb1, Calhm2,
Calm1, Calm2, Calm3, Caln1, Camk1d, Camk1g, Camk2a, Camk2b, Camk2g, Camk2n1, Camk4, Camkk2, Camta1, Camta2, Cap2, Catsperz, Cbln2, Cbln4, Cbr4, Cbx6, Cc2d2a, Ccdc186, Ccdc3, Ccdc71l, Ccdc85a,
Cck, Cckbr, Ccnd3, Ccnt1, Cd34, Cd6, Cdc123, Cdc27, Cdc40, Cdc42se2, Cdh20, Cdk17, Cdk19, Cdk2ap1rt, Cdk5r1, Cdk5r2, Cdkl5, Cdkn1a, Cdkn1c, Celf5, Chd4, Chga, Chn1, Chrm1, Ciart,
Cinp, Ckb, Clasp2, Cmpk1, Cnksr2, Cnot6, Cnr1, Copg1, Cops7b, Coq10b, Coro1a, Cox7c, Cpeb4, Cplx2, Cpne1, Cpne5, Cpne8, Cpne9, Cracdl, Crebzf, Crim1, Crip2, Cry2, Crym, Ctnna2,
Ctnnd1, Ctxn1, Cux1, Cux2, Cxxc5, Cyfip2, Cyp26b1, Dab2ip, Dagla, Dbp, Dcaf7, Dclk1, Dcp2, Ddit4, Ddit4l, Ddn, Ddo, Ddx19b, Ddx6, Dennd11, Dgkh, Dgkz, Dip2b, Diras1, Diras2,
Dkk3, Dkkl1, Dlg1, Dlg4, Dlgap1, Dlgap2, Dmxl2, Dnah1, Dnajb5, Dnajc21, Dock3, Dock4, Dock7, Dok4, Dpp8, Dpp9, Dpy19l1, Dusp1, Dusp14, Dusp18, Dusp3, Dusp6, Dusp7, Dynll2, Dzank1,
E2f1, Edf1, Eef1a2, Efcab6, Efhd2, Efna3, Egln2, Egr1, Egr2, Egr3, Elapor2, Elavl4, Elmo1, Eml2, Enc1, Eno2, Enox1, Enpp2, Epha10, Epha4, Ephb3, Ephb6, Ephx4, Epop, Erc2,
Erf, Etv1, Etv5, Exph5, Ext1, Extl1, Fam131a, Fam131b, Fam163b, Fam3c, Fam43a, Fam81a, Fancd2, Fat3, Fbxl19, Fbxo3, Fbxo32, Fbxo41, Fbxw5, Fbxw7, Fdft1, Fgf12, Fgf14, Fgf9, Fggy,
Fhad1, Fkbp1a, Flrt2, Fn3k, Fosl2, Foxk2, Foxo1, Foxo3, Foxo6, Foxp1, Frat2, Frmd6, Fscn1, Fstl4, Fubp3, Fut9, Fxyd7, Fzd3, G2e3, Gabbr2, Gabra1, Gabrd, Gad1, Gad2, Gadd45b,
Galnt17, Galnt9, Galntl6, Garnl3, Gas7, Gcnt4, Gda, Gdpd5, Gfra2, Ggnbp1, Glul, Gmfb, Golga7b, Gpbp1, Gpcpd1, Gpd1, Gpm6b, Gpr153, Gpr158, Gpr26, Gpr88, Gramd1b, Gria3, Grin2a, Grin2b,
Grk5, Grm2, Grm3, Grm4, Gsg1l, Gucy1a1, Gucy1a2, H4c14, Hcfc2, Hdac11, Hdac9, Hecw2, Herc3, Herc6, Hey1, Hipk3, Hipk4, Hivep2, Hkdc1, Hlf, Hmgb3, Hmgcr, Hmgcs1, Hnrnpdl, Homer1,
Homer2, Hpca, Hpcal1, Hras, Hrh3, Hrk, Hs2st1, Hs6st3, Htr1a, Htr2a, Htt, Hunk, Idi1-ps1, Ier5, Ier5l, Ift122, Ift20, Igfbp4, Igfbp5, Igfbp7, Igfn1, Igsf9b, Inf2, Ing2, Ing5,
Inhba, Inka2, Inpp4a, Inppl1, Insig1, Ipo5, Iqsec2, Iqsec3, Irf2bp2, Itgav, Itpka, Itpr1, Ivns1abp, Jcad, Jph1, Jph4, Jsrp1, Jun, Kalrn, Kat14, Kbtbd11, Kcna1, Kcna2, Kcnab1, Kcnab3,
Kcnb1, Kcnc1, Kcnc3, Kcnh1, Kcnh3, Kcnh5, Kcnh7, Kcnip2, Kcnip3, Kcnj9, Kcnk2, Kcnk6, Kcnma1, Kcnq3, Kcnq5, Kcns1, Kcnv1, Kctd1, Kctd13, Kctd4, Kctd6, Kdm7a, Kif3c, Kif5c, Klf10,
Klf9, Klhl23, Klhl24, Krt12, Krt222, Lamp5, Lamtor5, Lasp1, Ldha, Ldhd, Ldlr, Ldlrad4, Lemd1, Lgi2, Lin7a, Lin7b, Lin7c, Lingo1, Lmo2, Lmo4, Lmtk2, Lonrf1, Lpcat4, Lpgat1, Lratd1,
Lrrc10b, Lrrc20, Lrrc32, Lrrc4, Lrrc55, Lrrk2, Lsm11, Ly6e, Lynx1, Lypd1, Lzts3, Macir, Madd, Magi2, Mak, Map1a, Map3k5, Map9, Mapk1, Mapk10, Mapk11, Mapk4, Mapk6, Mapk9, Mapkapk2,
Marcksl1, Mark2, Mast3, Mat2b, Matn2, Mb21d2, Mchr1, Mdfic2, Mdga1, Mdga2, Med1, Med9, Mef2c, Mef2d, Megf9, Mgll, Mib1, Mical2, Midn, Mlf2, Mmd, Mmp15, Mmp17, Mnt, Mpp2,
Msl1, Mtfp1, Mthfd1l, Mtpn, Mtr, Mxra7, Myh10, Myh7, Myl4, Mylk3, Myo1b, Myo5a, Myrip, Myt1l, Naa50, Nab2, Nap1l1, Napb, Nat8l, Nav3, Ncald, Ncdn, Ndrg3, Ndst3, Necab3,
Nectin1, Nectin3, Negr1, Net1, Neurod2, Nexn, Nfic, Nfix, Ngef, Nipa1, Nlk, Nol4, Nos1ap, Nova1, Npas4, Nphp4, Npnt, Nppc, Nptx2, Nptxr, Nr1d1, Nr1d2, Nr3c1, Nr4a1, Nr4a2,
Nr4a3, Nrep, Nrgn, Nrip1, Nrn1, Nrxn3, Nsun3, Nsun6, Ntm, Ntrk3, Nuak1, Nudt3, Numb, Nwd2, Nyap2, Oga, Ogdh, Olfm1, Opcml, Osbp2, Osbpl1a, Otop2, Otud4, Oxr1, Pacsin3,
Padi2, Pafah2, Paics, Pak1, Pak5, Pak6, Pamr1, Paqr9, Pcdh7, Pcdha4b, Pcf11, Pcmtd1, Pcp4, Pcsk1, Pcsk2, Pde1a, Pde1b, Pde7b, Pde8b, Pdp1, Pdpk1, Pdyn, Pdzrn3, Penk, Per1,
Pex5l, Pfkl, Pgbd1, Pgm2l1, Phactr1, Phf13, Phf14, Phlda1, Phlda3, Phospho1, Phtf2, Phyhip, Pi4ka, Pigz, Pik3r1, Pim3, Pin1rt1, Pip4k2b, Pip4k2c, Pip5k1c, Pitpnc1, Pitpnm2, Plag1, Plcb1, Plcb4,
Plcxd2, Plekho1, Plk2, Plk3, Plxna4, Pmepa1, Pnisr, Pou6f2, Ppargc1b, Ppm1k, Ppme1, Ppp1r1a, Ppp1r1b, Ppp1r7, Ppp2r2c, Ppp3ca, Ppp3cb, Ppp3r1, Ppp6r1, Pradc1, Prex1, Prkar2b, Prkca, Prkcb, Prkce,
Prmt8, Prps2, Prr36, Prrt2, Prss22, Psd, Psd2, Psd3, Pstpip2, Ptma, Ptms, Ptn, Ptpn3, Ptpn4, Ptprg, Ptprt, Pura, Purb, Pvalb, Qtman, R3hdm1, Rab11fip4, Rab1a, Rab27b, Rab30,
Rab3c, Rab40b, Rab6b, Rad50, Ramp1, Rap1gap2, Rap2a, Rap2b, Rapgef5, Rapgefl1, Rara, Rars2, Rasa3, Rasal2, Rasd2, Rasgef1c, Rasgrf2, Rasgrp1, Rasl10a, Rasl11b, Rassf3, Rbbp7, Rbfox1, Rbfox3, Rbm5,
Rbmx, Rcan2, Rcc1, Rell1, Rfc5, Rflnb, Rgs16, Rgs2, Rgs20, Rgs4, Rgs7, Rgs7bp, Rgs8, Rhob, Rimbp2, Rims1, Rin1, Ripor1, Rmnd5a, Rnd3, Rnf144a, Rnf144b, Rnf152, Rnf169, Rnf227,
Rnf39, Rock2, Rora, Rorb, Rph3a, Rpl10a, Rprml, Rps14, Rps6ka3, Rsad1, Rspo1, Rspo2, Rtn4, Rtn4r, Rtn4rl2, Ryr2, S100a6, S100b, Samd8, Sbf1, Sbno1, Scai, Scn1b, Scn4b, Scube1,
Sec14l1, Sec22b, Selenow, Sema4a, Sema7a, Septin5, Septin7, Septin8, Serf2, Serpinb8, Serpini1, Sertm1, Sestd1, Sfmbt1, Sgtb, Sh3bgrl3, Sh3kbp1, Shank1, Six4, Skil, Slc16a7, Slc17a7, Slc23a2, Slc24a2, Slc24a3,
Slc25a25, Slc29a2, Slc2a3, Slc30a2, Slc30a3, Slc38a9, Slc39a10, Slc41a3, Slc4a10, Slc4a4, Slc8a2, Slit2, Slitrk1, Smad3, Smg7, Smim10l1, Smim13, Smim7, Snap25, Snca, Snrpd3, Snrpn, Sorbs2, Sort1, Sowaha,
Sowahb, Sox8, Spata2l, Spcs3, Spred1, Spry2, Sptan1, Spty2d1, Sqle, Srcin1, Srebf2, Srpk1, Srsf5, Sstr2, St3gal1, St3gal5, St6galnac3, Stac2, Stard4, Stard8, Stk32c, Stmn1, Stmn4, Strbp, Strip2,
Stub1, Stx16, Stx1a, Stx1b, Stxbp6, Sulf2, Susd2, Sv2b, Swi5, Syn2, Syne1, Syngap1, Syp, Syt12, Syt7, Sytl2, Tacc1, Taf6, Tafa1, Tagln3, Tamalin, Tanc2, Taok1, Tbc1d30, Tbl1xr1,
Tbpl1, Tcap, Tcf4, Tef, Terf1, Tfrc, Thsd7a, Tiparp, Tlcd3b, Tlcd4, Tmem121b, Tmem132a, Tmem132b, Tmem132d, Tmem170b, Tmem178b, Tmem191, Tmem198, Tmem215, Tmem38a, Tmem44, Tmem64, Tmem65, Tmem91, Tmod1,
Tmod2, Tmsb10, Tnik, Tnnc1, Top2b, Tppp, Trafd1, Trappc12, Trhde, Trib1, Trib2, Trim37, Trim8, Trim9, Trpv6, Tshz1, Tsnax, Tspan5, Tspyl5, Ttc39b, Ttc7b, Ttc9b, Ttl, Ttll11, Ttll7,
Ttyh3, Tuba4a, Tubb3, Tyro3, U2surp, Ubash3b, Ubc, Ube2v2, Ubtf, Umad1, Unc13a, Unk, Usp12, Usp16, Usp2, Utp15, Utrn, Vamp1, Vamp2, Vopp1, Vsig2, Vstm2l, Vxn, Wasf1, Wasl,
Wfs1, Whrn, Wipf3, Wnt4, Wnt9a, Wwc1, Xylt1, Ybx3, Ypel2, Ythdc2, Ywhah, Zbtb16, Zbtb18, Zbtb44, Zbtb7a, Zbtb7c, Zdhhc8, Zfand5, Zfyve28, Zmat2, Zmat4, Zmynd8, Znfx1

Gene set: Genes Down-Regulated In Corticostriatal Projection Neurons Of R6/2 Vs WT PMID32681824
Study: PMID:32681824
